Gene list: CPC002 HA1E 6H-vorinostat-10.0
Species: Homo sapiens
Database: Enrichr library LINCS L1000 Chem Pert
Set type: genes differentially expressed after treatment with a drug or compound
Resource: https://clue.io/

Up-regulated or higher (209):
ABCA3, ABCG1, ABI2, ABRAXAS2, ACAA2, ACLY, ACOT11, ACSBG1, ACSBG2, ADAMTS7, AHCYL2, AKAP9, AKR1C2, AKR1C3, ALAD, ALCAM, ALDH7A1, ALDOB, AMACR, ANAPC13, ANKRA2, AOX1, APAF1, APBA1, APBB2,
APEH, APLNR, APOE, AR, ARFGEF1, ARG2, ARHGAP28, ARHGAP33, ARHGAP35, ARL4C, ASIP, ASRGL1, ATAD2, ATP6V0A2, ATRX, ATXN10, AURKA, AZGP1, BAX, BCL6, BLTP1, BPIFA1, C10orf95, C2CD2L, C6orf120,
C6orf47, CA12, CACNA1F, CALCRL, CAPG, CBFB, CCDC144A, CCNA1, CD58, CDC25A, CDK13, CDS2, CEACAM3, CHIT1, CHMP4A, CHRM3, CMPK1, CNNM3, COL18A1, COL1A1, COPS7B, COPS8, COPZ2, CPED1, CPNE3,
CPOX, CREG1, CSF2RA, CTNNA1, CTSS, CUL4A, CUL4B, CYP11A1, CYP1A2, DAPK1, DCTD, DCTN5, DDX52, DHRS12, DKC1, DMTN, DNAH3, DNMT3L, DR1, DRD1, DST, EBP, EIF2D, ELK1, ELP3,
EN1, ENDOU, ERBB3, ETAA1, EXOC7, FBXL12, FBXO9, FEN1, FERMT2, FKBP3, FPR2, FRMPD1, FRS2, FZD1, GADD45A, GAR1, GBE1, GID4, GLP1R, GNAI3, GTSE1, H2AX, HERC6, HMBS, HSPH1,
HTR5A, IFT81, IGFBP1, IGHM, IGSF3, IL17RC, IMPG1, ITGA10, ITGB3, ITPK1, ITSN1, KAT2B, KAZALD1, KCNA2, KCNQ1, KDM6A, LAMB4, LAP3, LGI1, MAP2K2, MAP2K7, MAP3K4, MCOLN1, MEIS3P1, MELK,
MTERF3, MTMR7, MYNN, NABP2, NAXD, NBR1, NCR3, NFIB, NOLC1, NOTCH1, NPEPL1, NPHP4, NPTN, NR0B1, NR2F6, NRXN2, NUDCD3, OPRM1, PKLR, PLEKHJ1, PLS1, PNLIPRP2, POGLUT2, PRAMEF11, PRKCQ,
PROS1, PSEN1, PTMA, RAB3GAP2, RARB, RASA1, RASGRF1, REEP4, RETREG2, RNH1, RPA1, RREB1, SLC25A4, SLC26A1, ST3GAL6, TADA3, TAF7L, TAF9B, TCP10L3, TEDC2, TJP1, TMT1A, TNIP1, TRAPPC11, TRIM2,
UBE2C, VCAM1, WASHC3, WNT7A, WSB2, ZNF586, ZNF821, ZNF862, ZNF91

Down-regulated or lower (166):
CAPZB, CAD, XBP1, DTNA, C1orf56, CISD1, TRMT5, B3GALT1, DDX4, PSPH, COL4A3, ATP2C1, NRP2, GML, BRD4, NPR2, L1CAM, BMP6, CHD3, RPN1, BAHCC1, RBPMS, NUS1P3, GAS2, AASDHPPT,
MYO1F, ADM, DOK4, LOC100506162, CD52, ABCB6, TIMP3, FGA, AIMP2, TSPAN3, CTNND1, ASGR1, DNAJC6, KBTBD2, RFX5, EPHA3, CMKLR1, MPP3, ARHGAP25, RFC2, KNG1, KDM3A, CTRL, RAC2, HAX1,
AHSA1, HMCES, FHL2, EIF4A1, PTGES, SMNDC1, AICDA, C3, RAB3GAP1, CENPC, SLC19A4P, CSPG5, CXCR4, DAXX, TMCO1, HROB, TSPAN6, HLA-DMA, ADGRE3, CYTH2, PRDX6, KNL1, CDC42EP4, GUF1, CLDN7,
TCF7, DDX43, RECK, AMD1, ARID5B, DNAH17, CACNG4, AQP7, DHX34, FBXO28, GNG11, DBI, DEGS1, BRF2, MNAT1, ADD3, CDK5RAP3, ALMS1, ACTR5, SH3BP5, GABRA5, HBB, OXA1L, BGN, CD7,
CHP2, ARIH2, BRD3, MAPKAPK2, GNL3L, AP1M2, GNPDA1, TP53BP1, PTPN1, EIF5A, GET1, BIN1, JMJD6, EIF3M, BCR, PCM1, GDI2, CELSR1, ATP6V1D, KLF9, MYL9, LRRC14, DDX3X, DOCK6, ACVR1,
PNMA2, FOXI1, ADAMTS12, RGS2, CALY, JPT2, AHSG, GOLPH3, CADM4, ABCC5, TCERG1, DKK3, FAM149B1, ELF5, ELAC1, CD28, XPNPEP2, DMAC2L, INF2, GGCX, B4GALT7, H2AC8, NUSAP1, BMP4, ACTR2,
TSKU, LYRM1, AP3D1, NALF2, KCNA6, TUBB6, KXD1, APOBEC3G, CRHR2, APAF1, FDFT1, HAVCR1, MCF2L, ANO10, APOBR, APC2
